Organism: Homo sapiens
Source: Harmonizome dataset NIBR DRUG-seq U2OS MoA Box Gene Expression Profiles
Set type: drug perturbation
Association: gene-drug perturbation associations by differential expression of gene following drug perturbation
Measurement: gene expression by RNA-seq

Increased expression (2):
MYL6 TMA7

Gene list: BA-89-SR63_0.1uM
Dose=0.1uM, Pexidartinib, CSF1R inhibitor targeting CSF1R (Novartis, 25151352)
Link: https://pubchem.ncbi.nlm.nih.gov/compound/25151352
